# PC12 Htt-Q74 Vs PC12 Htt-Q23 Upon 96 H Of Induction PMID28499347

Organism: Homo sapiens
Source: Enrichr library HDSigDB Human 2021
Set type: gene signatures collected for Huntington's disease research
Resource: https://www.hdinhd.org/

Genes (493):
A4GALT, ABHD2, ABHD4, ABRACL, ABTB1, ACADVL, ACOT1, ACOT2, ACOT4, ACY3, ADSS1, AFMID, AIG1, AJUBA, AKR1A1, AKR7A2, AKR7A3, AKR7L, ALG11, ANKRD13D, AP3S1, APOBEC2, APOC4, APOE, APOOL,
AQP11, ARAF, ARHGEF28, ARHGEF40, ARMCX6, ARRDC1, ASAH1, ASIC4, ATCAY, ATP11A, ATPSCKMT, B4GALT3, BBLN, BCAM, BCDIN3D, BDH2, BEND6, BET1L, BMP2, BMP7, BOK, BRINP2, BSG, BTBD6, C1QL1,
C1QTNF1, C1R, CACNB1, CADM1, CADM2, CALML4, CCK, CCL7, CD276, CD3G, CD59, CD9, CDH2, CDK6, CDKN1C, CELA1, CENATAC, CFAP53, CFD, CHAF1A, CHCHD6, CHGB, CHRNA3, CILP, CLCNKA,
CLCNKB, CLMN, CLN6, CLU, COASY, COQ8A, COQ8B, COX4I2, CPQ, CREG1, CRYAB, CRYL1, CRYM, CSAD, CTRB1, CTRB2, CTRC, CTSB, CTSD, CTSL, CTSV, CXCL10, CXCL14, CXXC1, CYB5R3,
CYP4F11, CYP4F12, CYP4F2, CYP4F3, CYP51A1, DAP, DBH, DDC, DDX39A, DEAF1, DECR1, DELE1, DERL3, DGKH, DHRS11, DHX34, DIPK1A, DLK1, DNAJA3, DOC2B, DPEP3, DPP7, DRC4, DYNC2LI1, DYSF,
ECE2, ECH1, ECM1, EFEMP2, EIF4A2, ENO3, ENOPH1, EPB41L4A, EPDR1, EPHX1, EPHX2, EPSTI1, ERLEC1, ETV4, ETV5, FAHD1, FAHD2A, FAHD2B, FAM110B, FAM162A, FAM163A, FAM219B, FAM3A, FASTK, FBP2,
FBXO36, FBXO8, FBXO9, FEZ1, FFAR3, FILIP1L, FKBP14, FTL, FUCA2, GABARAPL1, GABARAPL3, GADD45A, GALK1, GALM, GALNT11, GAMT, GAS1, GCH1, GCHFR, GGH, GHITM, GJB5, GLOD5, GM2A, GMPR,
GOLM1, GPR137B, GPR146, GPR160, GPR42, GRK5, GRWD1, GSE1, GSTA1, GSTA2, GSTA3, GSTA5, GSTM1, GSTM5, GSTT2, GSTT2B, H2BC11, HABP4, HADH, HAMP, HCST, HES1, HIBADH, HID1, HMGCS2,
HOGA1, HSD17B7, HSF4, HTATIP2, HTRA4, HYAL1, ID1, IFI44L, IFITM1, IFITM2, IFITM3, IFT27, IGFBP6, IL15RA, IL17RE, IL20RA, IRAK2, IRF2BPL, ITM2B, IZUMO4, JAM3, KASH5, KCNG2, KCNIP3, KLHDC8B,
KLHL35, KRT18, KRT76, KRT8, KRTCAP3, L3HYPDH, LANCL1, LARGE2, LCN2, LDHB, LGALS1, LPCAT2, LRPAP1, LRRC52, LY6D, LYL1, MACROD1, MAGEH1, MAN1A2, MAP3K6, MAT2B, MCCC2, MCM5, MCUB, MEI1,
MFGE8, MFSD2A, MGMT, MGST1, MICAL2, MIPOL1, MLYCD, MMP2, MORN2, MPND, MPV17, MRM1, MTURN, MTUS2, MX1, MX2, MYCN, NAPA, NDUFV3, NEXN, NGFR, NGLY1, NIT1, NIT2, NMRK1,
NNAT, NOB1, NOL3, NPC2, NPPB, NQO1, NRBP2, NRN1, NRN1L, NSG1, NTSR2, OASL, OLFM2, OLFML3, ORMDL2, OSBPL10, OSCAR, OSGIN1, P2RY12, PAH, PAOX, PARVA, PAXIP1, PC, PCDHA5,
PCDHGB7, PCOLCE, PCOLCE2, PCP4, PDE3A, PDE4B, PELO, PEX5L, PGAP4, PGM2, PHC1, PHLDA2, PIGT, PIGW, PINK1, PINLYP, PLBD2, PLEKHB1, PLIN5, PLPP1, PMM1, PNCK, PNOC, PNPO, POLD1,
POLE, POLR3GL, PPCS, PPFIA2, PPFIBP2, PPM1J, PRDX2, PRDX5, PRKN, PTBP3, PTDSS2, PTN, PTPN18, PTPRA, PXMP4, PYROXD2, QRSL1, RAB26, RAB3D, RAB3IL1, RABAC1, RAD52, RAI1, RASL11A, RBFOX3,
RBP4, RCC2, RERG, RETSAT, RFC3, RGS13, RGS4, RHOV, RIT1, RNF217, RPUSD3, RPUSD4, RRAGD, RRH, S100A4, S100A6, SBDS, SCG2, SCG5, SCX, SDC2, SEC61B, SELENOS, SEPTIN10, SERPINB6,
SERPINE1, SERPINF1, SERPINI1, SFXN5, SGCE, SGK1, SGPP2, SH2D3C, SIRT3, SKAP1, SLC18A1, SLC25A23, SLC25A42, SLC26A11, SLC27A1, SLC27A3, SLC30A1, SLC31A1, SLC33A2, SLC43A1, SLC48A1, SLC4A8, SLC50A1, SLC5A5, SLC67A1,
SLC7A4, SLIT2, SLIT3, SMARCAL1, SMARCD3, SMIM14, SMTN, SNAI2, SNCG, SNX32, SOD2, SOX12, SPA17, SPAG1, SPARC, SPNS1, SPP2, SQOR, SQSTM1, SREBF1, SSPN, STARD4, STC2, STK33, STON2,
STYXL1, SULT1A1, SULT1A2, SULT1A3, SULT1A4, SUMF2, SYN2, SYP, SYTL1, TANGO2, TAX1BP3, TCEA2, TCEA3, TDRD5, TEAD1, TENM4, TGIF1, TH, THNSL2, TINAGL1, TIPE2, TM4SF1, TM4SF4, TMED3, TMEM102,
TMEM132E, TMEM147, TMEM175, TMEM176A, TMEM179, TMEM179B, TMEM205, TMEM231, TMEM37, TMOD4, TOX, TPBGL, TPM3, TRAPPC6A, TRAPPC9, TRIM36, TRIM47, TRIM54, TRIQK, TSKU, TSPAN1, TST, TTC9B, TTLL9, TXNIP,
UAP1L1, UBA7, UBE2L6, UPP1, USP18, USP41P, VASN, VNN1, WBP1, WDR45, WFDC1, WIF1, WNT6, YIPF2, ZAR1, ZDHHC1, ZFAND2A, ZMYND8

Study: PMID:28499347
